S-Adenosyl-L-methionine (disulfate tosylate)_HEC-1-A
Homo sapiens, Harmonizome dataset Tahoe Therapeutics Tahoe 100M Perturbation Atlas

S-Adenosyl-L-methionine (disulfate tosylate) perturbation in HEC-1-A cell line (Tahoe Therapeutics)

Set type: drug perturbation
Association: gene-drug perturbation associations by differential expression of gene following drug perturbation
Measurement: gene expression by RNA-seq

Increased expression (100):
- AHNAK (AHNAK nucleoprotein)
- MYH9 (myosin heavy chain 9)
- HSPA5 (heat shock protein family A (Hsp70) member 5)
- DCBLD2 (discoidin, CUB and LCCL domain containing 2)
- HNRNPA2B1 (heterogeneous nuclear ribonucleoprotein A2/B1)
- ASPH (aspartate beta-hydroxylase)
- HNRNPU (heterogeneous nuclear ribonucleoprotein U)
- ANLN (anillin, actin binding protein)
- PRELID2 (PRELI domain containing 2)
- OGA (O-GlcNAcase)
- MKI67 (marker of proliferation Ki-67)
- PLEC (plectin)
- APP (amyloid beta precursor protein)
- HNRNPH1 (heterogeneous nuclear ribonucleoprotein H1)
- ANKRD36 (ankyrin repeat domain 36)
- SMAD3 (SMAD family member 3)
- WWOX (WW domain containing oxidoreductase)
- NPM1 (nucleophosmin 1)
- H1-0 (H1.0 linker histone)
- KDM3A (lysine demethylase 3A)
- CANX (calnexin)
- EEF1A1 (eukaryotic translation elongation factor 1 alpha 1)
- CALM2 (calmodulin 2)
- DDX5 (DEAD-box helicase 5)
- LAMB3 (laminin subunit beta 3)
- IMMP2L (inner mitochondrial membrane peptidase subunit 2)
- SMYD3 (SET and MYND domain containing 3)
- USP9X (ubiquitin specific peptidase 9 X-linked)
- PPP6R3 (protein phosphatase 6 regulatory subunit 3)
- DDX3X (DEAD-box helicase 3 X-linked)
- TOP2A (DNA topoisomerase II alpha)
- EIF4G2 (eukaryotic translation initiation factor 4 gamma 2)
- ZC3H11A (zinc finger CCCH-type containing 11A)
- PTK2 (protein tyrosine kinase 2)
- HMGB2 (high mobility group box 2)
- ARL6IP1 (ARL6 interacting reticulophagy regulator 1)
- HMGA2 (high mobility group AT-hook 2)
- AGAP1 (ArfGAP with GTPase domain, ankyrin repeat and PH domain 1)
- DOCK1 (dedicator of cytokinesis 1)
- AFDN (afadin, adherens junction formation factor)
- SRSF1 (serine and arginine rich splicing factor 1)
- H1-4 (H1.4 linker histone, cluster member)
- UBR4 (ubiquitin protein ligase E3 component n-recognin 4)
- SERINC1 (serine incorporator 1)
- HSPA8 (heat shock protein family A (Hsp70) member 8)
- ALCAM (activated leukocyte cell adhesion molecule)
- KLF6 (KLF transcription factor 6)
- SPTAN1 (spectrin alpha, non-erythrocytic 1)
- SOD2 (superoxide dismutase 2)
- ANKLE2 (ankyrin repeat and LEM domain containing 2)
- DSPP (dentin sialophosphoprotein)
- TM9SF3 (transmembrane 9 superfamily member 3)
- DLG1 (discs large MAGUK scaffold protein 1)
- TJP1 (tight junction protein 1)
- NRIP1 (nuclear receptor interacting protein 1)
- TRIO (trio Rho guanine nucleotide exchange factor)
- TXNRD1 (thioredoxin reductase 1)
- G3BP1 (G3BP stress granule assembly factor 1)
- H1-2 (H1.2 linker histone, cluster member)
- CKAP5 (cytoskeleton associated protein 5)
- PDIA4 (protein disulfide isomerase family A member 4)
- FHIT (fragile histidine triad diadenosine triphosphatase)
- MACF1 (microtubule actin crosslinking factor 1)
- TPST1 (tyrosylprotein sulfotransferase 1)
- RASA3 (RAS p21 protein activator 3)
- EIF4H (eukaryotic translation initiation factor 4H)
- LARS1 (leucyl-tRNA synthetase 1)
- EXOC4 (exocyst complex component 4)
- TBCD (tubulin folding cofactor D)
- RAD21 (RAD21 cohesin complex component)
- LMO7 (LIM domain 7)
- ARID1B (AT-rich interaction domain 1B)
- SYNCRIP (synaptotagmin binding cytoplasmic RNA interacting protein)
- HIF1A (hypoxia inducible factor 1 subunit alpha)
- FBXL17 (F-box and leucine rich repeat protein 17)
- TNPO1 (transportin 1)
- MYH10 (myosin heavy chain 10)
- INVS (inversin)
- CALU (calumenin)
- BIRC2 (baculoviral IAP repeat containing 2)
- BBX (BBX high mobility group box domain containing)
- TRIP12 (thyroid hormone receptor interactor 12)
- CAMTA1 (calmodulin binding transcription activator 1)
- ZNF217 (zinc finger protein 217)
- HNRNPA3 (heterogeneous nuclear ribonucleoprotein A3)
- YWHAE (tyrosine 3-monooxygenase/tryptophan 5-monooxygenase activation protein epsilon)
- CTBP2 (C-terminal binding protein 2)
- ZFAND3 (zinc finger AN1-type containing 3)
- MACROD2 (mono-ADP ribosylhydrolase 2)
- MAPKAP1 (MAPK associated protein 1)
- MAP4 (microtubule associated protein 4)
- XRCC6 (X-ray repair cross complementing 6)
- STAT1 (signal transducer and activator of transcription 1)
- RPL14 (ribosomal protein L14)
- CLTC (clathrin heavy chain)
- SPTBN1 (spectrin beta, non-erythrocytic 1)
- NASP (nuclear autoantigenic sperm protein)
- ASAP2 (ArfGAP with SH3 domain, ankyrin repeat and PH domain 2)
- ANKRD28 (ankyrin repeat domain 28)
- SLC20A1 (solute carrier family 20 member 1)

Decreased expression (100):
GAPDH, FTL, MT2A, TMSB10, ACTG1, IGFBP3, POTEF, NDRG1, B2M, RPS6, PKM, HMGA1, ENO1, LDHA, RPL35A, RPS8, KRT7, CCND1, RPS12, S100A10, RPLP0, RPL31, RACK1, RPL23, RPS19,
RPLP1, RPL12, ERO1A, RPL28, EGR1, TPM4, FTH1, EEF2, PPDPF, ZFP36L1, PFN1, LOC112694756, RPL35, PABPC1, RPS14, S100A6, RPL11, RPS2, RPL8, RPS5, PCBP2, RPL32, SEPTIN7, RPL34, RPL19,
TPI1, RPS4X, P4HB, CLDN4, BPTF, MYADM, S100A9, IGF2BP2, YBX1, RPL9, TSC22D2, RPS16, RPS17, RPS3, GNAS, RBMS3, EIF1, EEF1G, HELZ, KRT19, ANXA2, HILPDA, RPL15, LMAN1, HSP90AB1,
CDCP1, RPL37, APLP2, ITGA3, DSTN, RPS11, RPL26, RPS15, RPL5, RPLP2, SETD5, RPL27, FAM162A, RPS27, TBL1XR1, WWC1, GOLGA4, FOSL1, RPS13, PDIA3, RBPJ, GNPDA1, RPS23, RPS29, ADAM9
